CPC006 SNUC4 6H-imd 0354-10.0
Homo sapiens, Enrichr library LINCS L1000 Chem Pert

Set type: genes differentially expressed after treatment with a drug or compound
Resource: https://clue.io/

Up-regulated or higher (130):
PLSCR4 EXOG MVB12B RNASEH2A CCDC25 PLP1 EP300 CLN3 CHML FBXO9 ERLIN1 TLR5 NQO2 CCL5 SIKE1 COPS7B CCDC22 PODXL SLC29A1 C1QB CDC14B ENPP1 SLC22A1 POLR2I EDA2R
ERC2 BBS10 DENR RPL18 AKAP13 SRC SSTR3 SLC25A46 CD81 BMP3 SLC38A6 NALF2 ID3 RPA1 COPS8 SPPL2B RREB1 ADRB3 KIF5C EPS8L1 TRIM13 CACNA1I ATP2B1 SLC30A10 PLXDC1
KIR3DL1 APMAP FTSJ1 KBTBD2 RAP2C TM4SF1 SLC3A2 ASRGL1 IL22RA1 DCAF8 AQP1 PPP1R14B DYRK1B COX7B ADH5 SNAPC3 TMEM230 CCL25 ITCH SRPK3 EHMT1 CASKIN2 C1QA MTCL1 ALOX5AP
KCNK5 ANKRD12 ATP6V0E1 KLF15 API5 P2RY14 SQLE NSUN6 CEP85 KLHL20 EIF4EBP1 STUM HLA-DRA RAD50 NPHS1 MNAT1 PLVAP SOX11 EPOR PLXNA1 CDH4 NPEPL1 PMS2P3 RFPL2 MFSD1
KXD1 LDB3 NR3C1 ASAP2 SPN DPF2 KRIT1 PLS3 COX7A2 CGREF1 SLC27A3 AMDHD2 GMFB CHD8 RGS5 PLSCR2 LARP1 EP400 ATP2A3 RIMS2 HTR5A H2BC8 MFNG NCR1 NMT1
CMAS GSTZ1 CCNC GAPDH INTS9

Down-regulated or lower (38):
NFIB, CLCA2, FKBP4, EVA1B, RETREG2, FOXG1, CCHCR1, SCP2, DFFB, EPHA3, ARL3, CPA2, COPB2, PACSIN2, ACKR4, GAL, COX7C, DCUN1D4, FRMPD1, AGL, GATA2, DHRS2, ATP6V1E1, CEBPZ, PLSCR1,
H3C11, ACTL7A, CYP1A1, BNIP3, GALE, KRT4, AHNAK, NTRK2, ALDH6A1, TUBB6, BGN, RFX5, ASGR1
